# BRD-K31462164

Organism: Homo sapiens
Source: Harmonizome dataset LINCS L1000 CMAP Chemical Perturbation Consensus Signatures
Set type: small molecule perturbation
Association: gene-small molecule associations by differential expression of gene following small molecule perturbation
Measurement: gene expression by L1000 assay

Increased expression (258):
TBXA2R, LAMA3, MAPK13, UNC5B, WHRN, SHB, EFNB1, TRH, SEC61A2, PLS1, SERPINI2, DIO2, SLC2A1, RHOD, HILPDA, PKP2, DENND2D, PLEKHA2, SPAG4, OAZ1, DYNC1I1, TNFAIP2, CYB561, KRT33A, PLA2G12A,
STAP2, CFLAR, LRP2, TRA2A, PTGIR, OLR1, IL1A, TPM2, FRAS1, KRT3, BMP8A, COL8A2, PJA1, TMEM40, SLC22A11, TMEM63A, COPZ2, EPCAM, CTDSPL, CCR8, GSTP1, ESM1, TUBB1, DNTT, TGFBI,
GNAI1, SOX15, VAV3, PHAF1, KRT37, NEURL1, COQ8B, CDH22, TRIM16, ITGA6, PPP1R12B, CCL2, PKD2L1, NPIPB3, BDKRB1, CASS4, SCIN, GRK2, MOBP, MATN3, PRKCH, KMT5A, S1PR5, GLTP, ST18,
DCLK2, THBS1, OLA1, FERMT1, ATP8B1, STK32B, TIMM17B, TH, FCGRT, ARHGAP24, ALOXE3, RFWD3, PIH1D1, KCNK3, PADI3, MAGI1, SEPTIN4, P2RX1, TCTN1, OVOL1, SLC14A1, FLNB, RUSC2, CRIP2, PDK1,
MTERF3, RBM39, CTRB2, SCRN3, P4HB, MPDU1, CASQ2, MN1, RHOBTB1, CDC37, DKK3, ST6GALNAC4, GTF2H3, DNAJA1, SCAMP2, SQOR, PPP1CA, HNRNPK, KIF26B, PPP3CA, PHLDA3, ZNF207, PPP2R2B, GPRC5D, CHAD,
UPK3B, SLC2A11, NTF3, CLIC3, GJB5, MOXD1, RPS25, KIAA1614, UBTD1, ATRX, C3orf52, CCDC85C, CDC14B, ID3, CACNG1, HEATR1, ELOVL1, SLC22A4, MAPRE2, PDCD1LG2, KL, PLBD1, VPS53, MOG, TGM1,
DNAJA4, EIF2S3, ZNF197, TRPC2, HP1BP3, TBX4, AIPL1, RNH1, B9D1, SLC7A4, COL21A1, SLC49A3, CD34, OR2B2, TCAP, TBC1D8B, SLC6A3, FCGR1A, MPZL2, EXPH5, MYDGF, HAT1, TSEN2, LSM12, KRT34,
GPR4, ADCY3, MEIS2, EDN2, PLAAT2, SLC6A13, CD8B, EHD4, TRAM1, PLEKHA1, LTB4R, CD160, HSPB7, COXFA4L2, GJA1, MORC4, SLC16A3, CCNC, RPL6, LSM14B, KCND3, RBM34, ALDH7A1, NKX2-2, GRM3,
MST1R, GPX7, GORASP2, FGF2, SMAD6, CACNA1D, UPK2, GREM2, NPR3, MAP3K13, LOC100130331, HYAL4, DUSP7, GNLY, CYTH4, SH3PXD2A, DKK1, PPP1R3C, CSE1L, CDCA4, ANO10, MLH3, MACROH2A2, SCTR, ANXA3,
CASZ1, PEX12, ELAC1, BMP4, YY1, MAP2K3, HAUS2, TCF20, LRIG2, XYLB, ZNF696, TNNC1, SBSPON, CA9, TPH1, SHC1, TNS3, STARD8, SYN3, HLA-DPA1, ENG, MYD88, TCFL5, SLC26A4, SPOCK3,
FH, RPE, CTTN, FGFR3, PTK6, XRCC5, TMEM47, GALR3

Decreased expression (247):
EPS15, PLA1A, PROS1, GRAMD4, BUB1, GOLM1, KDM3B, PLD1, MLPH, TCEA2, POLR2H, FOSB, SPHK2, TRAPPC6A, HMGCL, KAT8, DDX11, ROPN1B, CR2, RRP8, DCAF1, ICE1, ZBTB22, GLDC, AIM2,
TMCO6, ZNF318, PARN, BLVRA, PRR14, PDS5A, TMEM8B, GULP1, SPTLC2, SLC67A1, SPANXD, ERCC5, MAP4K1, HMGXB3, CXCL13, BDH1, RMND5B, FAHD2A, NAA11, LTA, PMPCA, CASP9, FAM131A, SHCBP1, HLTF,
TCEAL4, TOPBP1, ALMS1, LSG1, SOS2, MEPCE, SP140, C2, CRTAP, SEC31B, PCYOX1L, GLI3, EFCAB14, GDF11, CLU, APOE, RNF144A, PIK3C2G, ALG6, MRPS31, RPRM, GCNT1, MAOB, BMERB1, RAB22A,
CD40LG, BCAN, MED1, ZNF672, NISCH, POLR3C, UNC13B, CORO2B, TMEM187, ANKHD1, CENPM, SPAG5, ZMYM4, ATAD2B, TPCN1, RAP2C, P2RX5, UBL3, CSTF2, SYT17, ARHGAP19, AP5M1, TST, MIOS, SEC24A,
METTL17, NCOA3, ING2, VAMP4, FANCA, BPTF, EDC4, EZH2, DCLK1, MRTFB, VAMP8, HMMR, CDKN2C, SH2D2A, OLIG2, MLANA, CD55, USP48, CLEC2B, TRIM33, FBRS, LAGE3, SP2, KLHDC4, TRAPPC12,
APPBP2, CCNA1, DCUN1D1, PPIP5K1, UBR7, RESF1, EGR3, SHROOM2, PEX11B, SMCO4, CLDN4, SPART, FAM110B, VPS45, C9orf78, ARHGEF7, PIK3R4, ALX1, AKAP11, RIPOR2, TBC1D10B, BFSP2, KIF15, DLL3, ICOS,
FAM184A, CLCN6, MTUS1, UFSP2, PTEN, WDR59, SELL, C22orf31, BATF, PIK3R3, LRP8, ANKRD55, PAQR4, ZFPM2, H1-5, ARHGEF5, DSG2, SLC30A5, CPS1, PTGER4, SUPT20H, HDAC6, NAV2, BMI1, QSER1,
SLC30A9, TNC, SAMM50, SOX13, BAZ2B, APPL1, GPR18, ASCC1, SF3A3, ALDOC, ZNF274, SGF29, TESPA1, MPZL1, TPP1, BCL2, PRPSAP2, CCDC25, TRIB2, PARP2, GATAD1, DNA2, CDK5R1, PPP2R2D, NRTN,
MCCC1, RHOQ, YTHDC2, SHLD2, CEP72, CXCL1, EIF2B5, ANGEL2, MAP3K4, CD72, NCOA1, SOHLH2, MT1X, PIK3CB, PCDHB11, TTK, MAN1A2, GALNT10, COG4, ETV1, AREL1, IGFBP2, CCL21, CYP2A13, STS,
TMEM242, DKKL1, PLAG1, OSBPL11, NOD1, CD70, PANK4, PIAS3, RNASE1, FRAT1, DVL3, GGNBP2, MBTPS1, IGFBP5, PFKM, NXF2, POMT1, TASOR, HARS2, UBAC1, GPR137B, RCOR3
